Gene set: SIDT2
Species: Homo sapiens
Database: Harmonizome dataset CM4AI KOLF21J CRISPRi Gene Perturbation Atlas
Description: SID1 transmembrane family, member 2.  (NCBI Entrez Gene Database, 51092)
Set type: gene perturbation
Association: gene-gene perturbation associations by differential expression of gene A following perturbation of gene B
Measurement: gene expression by RNA-seq

Increased expression (205):
OR2A1 PRELP PGAM4 GLUD2 TNNI2 GRXCR2 TMEM191B LRRC56 PECAM1 CX3CL1 CYP2E1 PLIN1 NDRG1 TMPRSS11D FOXQ1 FGF21 CHRNG COLEC10 CD1C IL22RA1 B3GALT2 RPL3L OR2AJ1 MYO1G OR4D9
SPACA5 TPPP SLC22A7 EMCN ERAP2 PCDHGA11 IL2RA HBZ LRRC63 KCNE4 CPB1 TTLL8 PRSS36 CCDC38 LGI1 NPIPA3 SPINK13 CYSRT1 CIMIP2B TAS2R60 MYH7 MYH6 SLC2A5 APOBEC3H WNT16
KHDC1L ABCA9 PLG CCDC9B CALHM5 SPMIP11 ANKRD42-DT REELD1 SMIM35 CALHM4 MINDY4B PEAK3 TEX13C PRDM7 GDF7 ZAR1L TRIM67 CFAP99 IFIT2 PTPRH PCDHA7 FOXD2 GSPT1 OR5H2 ITK
FCGR2B CD79A LRRC72 SHC4 BLNK CLDN22 MYH15 MYH13 HAPLN2 CBLN3 HDC EPGN ANKRD63 SIGLEC15 AQP6 ZNF541 SUPT20HL2 OR56A3 PRSS37 IP6K3 RSAD2 FNDC8 CCDC154 DCN HS3ST6
SMIM22 CALY GBA3 UGT2B17 GOLGA6A C20orf144 ZCCHC12 KLK5 KLK3 RGCC TIPE2 LRRC15 COL17A1 KCNN4 CLEC18C VWA3A ANP32D PRR23A NUPR1 CPA4 ARHGAP20 MAGEA11 PLA2G4D EFCC1 TMEM88
CEACAM21 TEX29 SCN3A SLITRK1 ANXA1 DKK1 TTC24 FUT5 APOL1 ADAM20 TRPM5 HTR4 CTAGE4 IRX5 SUN3 PF4V1 RBBP8NL OR8H1 B4GALNT1 LY6G6C IHH KANK4 CD22 MEPE EVI2A
LMX1B ALOX15B MYRIP ZNF182 DLGAP1 CENPW SUFU FAT3 CRY1 NARS1 DCLK2 ZNF18 PAM16 CARD6 NBPF20 SLC25A18 GOLGA4 TMEM208 ENPP6 C17orf113 GRM2 MGARP RGS22 CHRNB2 VCX
YY2 ALS2 ALX1 CD200R1 GYG2 SCARF1 CCNC OTUB2 CCDC66 FZD4 PHLDA3 BANF1 C6orf132 COX20 NLRP10 EAPP BZW2 SLC2A1 HEXIM2 HEXA PLPP6 FAABTP SLC35F4 METRNL FAM199X
TRPC1 APOE MAPRE1 WASHC5 ARHGAP28

Decreased expression (83):
CCDC160, ADRB2, GLB1L2, SRSF4, SMIM19, CCDC92B, SCN3B, DDX4, HSPB9, USH1G, APOH, KCNJ8, SLC15A5, FUBP3, ADAM29, ICAM4, ADAMTSL2, MEIG1, NRSN1, PCDHA6, PCDHA5, THTPA, DRC5, MEIS2, HSD11B1,
ADGRD1, NIBAN3, PNLIPRP2, PRDM16, MYZAP, LMNTD1, CIROZ, ALG10B, ASIC4, IL21R, GABRR2, GTF2A1L, SULT6B1, SLC44A3, PIK3IP1, ZNF841, SNX21, ZNF319, ABHD14B, GRAMD2B, E2F2, ARL4A, C12orf60, PRSS8, KHNYN,
PRSS12, RET, CLCN7, C6orf118, RELN, TRIB1, STK26, PITPNB, RAB9A, VPS4B, ZNF717, ZNF598, MRC2, YWHAE, ZFX, PAPPA, CGNL1, EMID1, CCDC47, PLAC8, COASY, ARL5A, RPL36, TRAPPC2, TBKBP1,
PSMC4, CELSR1, ACKR3, FAM186B, PGLYRP1, HS3ST3A1, MYO1B, SCGB2B2
